Carbamazepine_NCI-H2122
Homo sapiens, Harmonizome dataset Tahoe Therapeutics Tahoe 100M Perturbation Atlas

Carbamazepine perturbation in NCI-H2122 cell line (Tahoe Therapeutics)

Set type: drug perturbation
Association: gene-drug perturbation associations by differential expression of gene following drug perturbation
Measurement: gene expression by RNA-seq

Increased expression (100):
LAMB3, GRB10, ERRFI1, ERO1A, VIM, GAPDH, ATP2C2, KRT17, ANXA1, RIGI, FN1, ESYT2, PDE4D, SPAG9, PELI1, BACE2, ANXA2, PHLDB2, NDRG1, P4HB, MYO1E, RORA, PDLIM5, HSP90AB1, FAM13A,
RSAD2, CXCL8, MT2A, PSD3, PICALM, CD109, USP34, ELL2, CEMIP, CD55, GALNT2, FNDC3B, PIK3C2A, PLAUR, DDX60, ERC2, COPA, SEMA4B, LRRFIP1, PLOD2, PDK3, OGA, KDM2A, EZR, DDIT4,
GNPDA1, UBE2D3, ARIH1, GPC6, HNRNPA2B1, EFNA5, ATP1B1, AGAP1, UBR5, NEDD4L, ZNF292, NGLY1, DTNA, MACC1, ZNF148, APP, ANKHD1, RTN4, HSP90B1, STAT3, F3, BASP1, SCFD1, ZC3HAV1, KDM3A,
LUC7L3, DST, MAP2K1, TTC3, PTPRG, ABI1, SMAD3, RNF145, SDC4, GBE1, KYNU, SBF2, MCTP1, PUM2, KDM5B, AKAP12, AFF4, KMT2C, SND1, ZNF638, FBXO11, HSPD1, BBX, TPM4, EGLN3

Decreased expression (100):
- FTL (ferritin light chain)
- IFIT2 (interferon induced protein with tetratricopeptide repeats 2)
- SLC38A1 (solute carrier family 38 member 1)
- TMSB10 (thymosin beta 10)
- CEACAM5 (CEA cell adhesion molecule 5)
- DLG1 (discs large MAGUK scaffold protein 1)
- SUCO (SUN domain containing ossification factor)
- TXNRD1 (thioredoxin reductase 1)
- YWHAZ (tyrosine 3-monooxygenase/tryptophan 5-monooxygenase activation protein zeta)
- GOLGA4 (golgin A4)
- GCLC (glutamate-cysteine ligase catalytic subunit)
- DICER1 (dicer 1, ribonuclease III)
- IFIT3 (interferon induced protein with tetratricopeptide repeats 3)
- RBM39 (RNA binding motif protein 39)
- CLINT1 (clathrin interactor 1)
- H3-3B (H3.3 histone B)
- TAX1BP1 (Tax1 binding protein 1)
- ASPH (aspartate beta-hydroxylase)
- CEACAM6 (CEA cell adhesion molecule 6)
- S100A10 (S100 calcium binding protein A10)
- IGF2 (insulin like growth factor 2)
- RPLP0 (ribosomal protein lateral stalk subunit P0)
- USP9X (ubiquitin specific peptidase 9 X-linked)
- ACVR1 (activin A receptor type 1)
- RPL12 (ribosomal protein L12)
- STC1 (stanniocalcin 1)
- ROBO2 (roundabout guidance receptor 2)
- LCORL (ligand dependent nuclear receptor corepressor like)
- HUWE1 (HECT, UBA and WWE domain containing E3 ubiquitin protein ligase 1)
- RPL11 (ribosomal protein L11)
- FBXW7 (F-box and WD repeat domain containing 7)
- AP3B1 (adaptor related protein complex 3 subunit beta 1)
- MARCHF6 (membrane associated ring-CH-type finger 6)
- VCL (vinculin)
- KTN1 (kinectin 1)
- TPT1 (tumor protein, translationally-controlled 1)
- TBC1D8 (TBC1 domain family member 8)
- S100A6 (S100 calcium binding protein A6)
- RPS24 (ribosomal protein S24)
- RPS19 (ribosomal protein S19)
- RABGEF1 (RAB guanine nucleotide exchange factor 1)
- CNKSR3 (CNKSR family member 3)
- RAI14 (retinoic acid induced 14)
- TBL1XR1 (TBL1X/Y related 1)
- RBM25 (RNA binding motif protein 25)
- EPS8 (EGFR pathway substrate 8, signaling adaptor)
- RPL35A (ribosomal protein L35a)
- B4GALT5 (beta-1,4-galactosyltransferase 5)
- SPATS2L (spermatogenesis associated serine rich 2 like)
- KDM6A (lysine demethylase 6A)
- LRRFIP2 (LRR binding FLII interacting protein 2)
- NAV2 (neuron navigator 2)
- ANKRD10 (ankyrin repeat domain 10)
- EXT1 (exostosin glycosyltransferase 1)
- GNAS (GNAS complex locus)
- NKD1 (NKD inhibitor of Wnt signaling pathway 1)
- SYNE2 (spectrin repeat containing nuclear envelope protein 2)
- NPEPPS (aminopeptidase puromycin sensitive)
- MAP3K2 (mitogen-activated protein kinase kinase kinase 2)
- FHIP1A (FHF complex subunit HOOK interacting protein 1A)
- IQGAP1 (IQ motif containing GTPase activating protein 1)
- SEPTIN7 (septin 7)
- TRA2A (transformer 2 alpha homolog)
- RPS8 (ribosomal protein S8)
- PIBF1 (progesterone immunomodulatory binding factor 1)
- EIF4G2 (eukaryotic translation initiation factor 4 gamma 2)
- LSM14A (LSM14A mRNA processing body assembly factor)
- NUP98 (nucleoporin 98 and 96 precursor)
- PITPNC1 (phosphatidylinositol transfer protein cytoplasmic 1)
- SMCHD1 (structural maintenance of chromosomes flexible hinge domain containing 1)
- HSP90AA1 (heat shock protein 90 alpha family class A member 1)
- TBC1D5 (TBC1 domain family member 5)
- TMSB4X (thymosin beta 4 X-linked)
- ACSL3 (acyl-CoA synthetase long chain family member 3)
- UBE2G1 (ubiquitin conjugating enzyme E2 G1)
- ANKRD11 (ankyrin repeat domain 11)
- SETD5 (SET domain containing 5)
- MGAT5 (alpha-1,6-mannosylglycoprotein 6-beta-N-acetylglucosaminyltransferase)
- IRS2 (insulin receptor substrate 2)
- LPP (LIM domain containing preferred translocation partner in lipoma)
- MAML2 (mastermind like transcriptional coactivator 2)
- PERP (p53 apoptosis effector related to PMP22)
- BTBD9 (BTB domain containing 9)
- ROBO1 (roundabout guidance receptor 1)
- MEF2A (myocyte enhancer factor 2A)
- RPS3 (ribosomal protein S3)
- RPS4X (ribosomal protein S4 X-linked)
- RAD51B (RAD51 paralog B)
- SREK1 (splicing regulatory glutamic acid and lysine rich protein 1)
- RPS5 (ribosomal protein S5)
- SMAD2 (SMAD family member 2)
- TNIP1 (TNFAIP3 interacting protein 1)
- EEF2 (eukaryotic translation elongation factor 2)
- FNDC3A (fibronectin type III domain containing 3A)
- JMJD1C (jumonji domain containing 1C)
- ZNFX1 (zinc finger NFX1-type containing 1)
- CEMIP2 (cell migration inducing hyaluronidase 2)
- COPB1 (coat protein complex I subunit beta 1)
- IGF2BP2 (insulin like growth factor 2 mRNA binding protein 2)
- MAP4K5 (mitogen-activated protein kinase kinase kinase kinase 5)
